Organism: Homo sapiens
Source: Harmonizome dataset NIBR DRUG-seq U2OS MoA Box Gene Expression Profiles
Set type: drug perturbation
Association: gene-drug perturbation associations by differential expression of gene following drug perturbation
Measurement: gene expression by RNA-seq

Increased expression (48):
- MYL6 (myosin light chain 6)
- BLVRB (biliverdin reductase B)
- GSTP1 (glutathione S-transferase pi 1)
- BCL7C (BAF chromatin remodeling complex subunit BCL7C)
- RPL37A (ribosomal protein L37a)
- SCAND1 (SCAN domain containing 1)
- HSD17B10 (hydroxysteroid 17-beta dehydrogenase 10)
- MRPL55 (mitochondrial ribosomal protein L55)
- UPP1 (uridine phosphorylase 1)
- SMDT1 (single-pass membrane protein with aspartate rich tail 1)
- TNK2 (tyrosine kinase non receptor 2)
- NF2 (NF2, moesin-ezrin-radixin like (MERLIN) tumor suppressor)
- MORC4 (MORC family CW-type zinc finger 4)
- ECI1 (enoyl-CoA delta isomerase 1)
- LMTK1 (lemur tail kinase 1)
- PLK5 (polo like kinase 5 (inactive))
- CD276 (CD276 molecule)
- ANKMY1 (ankyrin repeat and MYND domain containing 1)
- RARRES2 (retinoic acid receptor responder 2)
- RPS15 (ribosomal protein S15)
- AURKAIP1 (aurora kinase A interacting protein 1)
- GADD45GIP1 (GADD45G interacting protein 1)
- COX8A (cytochrome c oxidase subunit 8A)
- LIN37 (lin-37 DREAM MuvB core complex component)
- CYP7B1 (cytochrome P450 family 7 subfamily B member 1)
- DRAXIN (dorsal inhibitory axon guidance protein)
- OLIG1 (oligodendrocyte transcription factor 1)
- BLOC1S1 (biogenesis of lysosomal organelles complex 1 subunit 1)
- MIS12 (MIS12 kinetochore complex component)
- CDC42EP5 (CDC42 effector protein 5)
- LGALS1 (galectin 1)
- NLRP11 (NLR family pyrin domain containing 11)
- PTCD1 (pentatricopeptide repeat domain 1)
- RAET1G (retinoic acid early transcript 1G)
- SAT2 (spermidine/spermine N1-acetyltransferase family member 2)
- ZNRD2 (zinc ribbon domain containing 2)
- RUVBL2 (RuvB like AAA ATPase 2)
- NDUFA11 (NADH:ubiquinone oxidoreductase subunit A11)
- DISP2 (dispatched RND transporter family member 2)
- USP4 (ubiquitin specific peptidase 4)
- TSC22D4 (TSC22 domain family member 4)
- SLC66A1 (solute carrier family 66 member 1)
- WDR13 (WD repeat domain 13)
- SNX8 (sorting nexin 8)
- NDUFB10 (NADH:ubiquinone oxidoreductase subunit B10)
- SLC38A1 (solute carrier family 38 member 1)
- KLHL15 (kelch like family member 15)
- A4GALT (alpha 1,4-galactosyltransferase (P1PK blood group))

Decreased expression (1662):
TMEM107, ZDHHC2, ARPC3, CCDC127, DNASE1L1, TRIP12, NUP214, CHCHD3, ADNP, EP400, CTR9, TRAK1, ACSL3, APTX, VTA1, PRPF40A, DHRS2, AQR, AFDN, CLSPN, ZNF410, PTPN21, TYW2, SEC31A, UBE2D3,
CDC27, BANF1, GPC4, TPST2, EPDR1, TATDN2, SEPTIN11, CTNNAL1, TBC1D10B, HINFP, SPARC, DIS3L, SPACA9, CDPF1, RNF213, WEE1, CD44, COG2, TSPYL5, IDI1, LARP1, FAM107B, TERF2IP, BTN2A1, MTUS1,
HPS4, HINT3, RABGGTB, EML4, GSR, SEZ6L2, REPS1, MAPK8, RNF4, SERPINE1, WDR48, ACTL6A, ZNF185, USP36, MRM3, KDM5A, BCL2L11, WDR26, METAP1, POLR2M, FAM120A, ABCE1, RARS2, BRF2, VPS26A,
NPC1, MAT2A, CDK2, GNPDA1, SMIM13, SSH1, ASS1, AMIGO2, ERO1A, WNT11, ATP5MGL, XBP1, HBEGF, GLCE, MTOR, CASKIN2, ZNF24, DIMT1, EIF3E, NCK2, CRTC3, TM2D3, GNAS, SNX2, MYO9B,
KDELR3, TEX2, TWF1, CKAP4, TIMM29, RPS12, DONSON, CORO1C, SLC39A11, DDX46, SUMO4, DELE1, SCHIP1, AFAP1L1, SERTAD2, EZH2, MKNK2, MCCC2, SAMD8, HAT1, TLCD3A, PWP2, NCOR1, METTL4, CTSC,
YTHDC1, DSTN, PATZ1, DDX19A, SNRNP27, NUMB, SPAG5, TAPBP, HNRNPA2B1, RACGAP1, SRP54, WTAP, NFRKB, ACTG1, NFIL3, RPAIN, RNF141, KDSR, CEP104, WAPL, PLAU, RPP30, ARL8B, PRIM2, YBX1,
CREB1, MAGEA4, WAC, SIRT7, JAGN1, DESI2, RRM2, INTS9, TFG, MSTO1, FBXO5, RNF40, GDI2, KLHDC4, SRPX, DNAJC14, BCCIP, NR2C2AP, NOTCH3, HENMT1, ILF2, CNBD2, CNOT9, ZMIZ1, GNPAT,
PNRC2, TP73, TPM4, PHACTR4, ARRB2, CAB39, AK1, RBMX2, FRMD6, MRPL45, CHEK1, FHL2, VCL, PRNP, LIMS2, NSD3, BRD4, KLHL12, YWHAQ, TPBG, GNPTAB, DPP8, PSMD2, ABHD4, PRKCI,
UPF1, SEC16A, DCAF8, GRB10, ZNRF1, BCL11B, CHURC1-FNTB, SMIM26, KANK2, PPID, SMOX, MAN1A2, INO80C, CHORDC1, CFH, GDI1, NCOA4, WDR59, ZC3HC1, HNRNPD, CEP70, SLC4A11, APLP2, TMEM126B, RAD54L,
VEGFA, MIURF, BTBD10, FGFR1, TAOK2, PIGH, HDAC11, EIF2B2, TMEM18, TBC1D16, MTFR2, ADAMTS6, APMAP, SSBP1, SORD, GXYLT1, EXTL2, PRMT2IP, SET, TCF7L1, RHEB, PRDX1, SMN2, MTMR4, LOXL2,
PCCB, CASP4, GCLC, SLC39A10, GID8, CSNK2A2, FOXF2, CLK3, MRPL50, BLM, EIF3B, ETV5, MEF2A, COX19, TMEM39A, SIN3A, CSTF2, CORT, BET1, LMAN2L, LMTK2, NDEL1, SS18, MRPL35, QTRT1,
DDIAS, DNMT1, CMC4, DDX50, SLC7A1, RSBN1L, ESD, ATP11A, CD99, EPB41L5, DNAJC2, FKBP15, MBNL1, PTPRJ, AFF4, TMEM60, C5orf24, ANO6, HNRNPC, TNFSF9, MTPN, FBXW7, MAGEA1, UBE2G1, ZBTB24,
ATP6V0E2, LYPD1, SP100, LPCAT4, AKAP1, TUBB6, MTHFD2, TRIM37, HNRNPH3, RBM3, PPP2CA, EEF1A1, ANXA5, VPS35L, DCUN1D2, DSCC1, CDCA2, POLR2J2, NIPSNAP2, DDX1, UAP1, CEBPD, MEX3C, APEX2, CTU1,
SLMAP, TIMELESS, AP3S1, GLO1, RAB21, STAM2, CDC25A, INPP5K, FARP1, SLBP, PLA2G15, XPO1, PFDN4, SPATA2, ZNF704, NEURL1B, CRMP1, ADAT3, TFE3, EXOSC10, SLC7A6OS, OIP5, SP8, VDAC1, HNRNPAB,
LRRFIP1, SLC25A4, RDX, G3BP2, SNX6, GTF3C3, TRAF3, MTHFSD, FNBP4, REV1, PPP4R3B, CDCA4, ARMC8, DUSP14, PLAT, PBX1, PPP2R5C, CCNA2, SLC35F5, ZNF384, CAND1, ERH, CCDC77, CCDC3, B4GAT1,
PIM3, PTK2, SENP6, BAG3, SPRYD4, CARNMT1, LITAF, FKBP1A, ASDURF, CHAF1B, MXRA7, PNO1, NEK7, ARHGEF1, SHROOM1, CALM2, FIP1L1, NAP1L1, STXBP1, EIF4G2, USP13, RPF2, WNT5A, PHC1, CIAO2A,
NMT2, MYO1D, EI24, SCYL3, TMEM271, TPT1, ATP6V1C1, ZNF451, DPY19L1, ALPL, INTS12, APPBP2, STAT2, ABCB9, PLS3, CYP26B1, SLC23A1, COL6A2, GABPB1, ATF7, SELENOI, FMR1, RNPS1, SETD6, ASPHD2,
INVS, SMC4, EIF3J, RGS3, MRPL47, CHFR, RBM18, COTL1, PKM, DNAJB6, COPZ1, FGFR1OP2, FKBP14, XRCC6, ACACA, LANCL2, C1orf50, GCAT, PKP2, POTEF, GNB1, BRCA1, NAA35, ARPC2, IDH1,
ACOT9, MRPL20, CLIC4, CAPN2, CTNNA1, PBXIP1, PUM2, SSB, UBXN2B, RABEP1, PRPF40B, LGALSL, NIP7, CWC27, CTSB, TMEM14A, TMEM41A, GOT2, CCSER2, RNF166, PRXL2C, PLXNA3, DCTN6, XPC, USP1,
MAP3K7, LAMC2, RRM1, CMTM4, ST3GAL2, CCDC50, UBXN2A, PFKFB2, EMC10, CLCC1, LRRC58, PATL1, FAM111A, LDLR, GOLT1A, NDN, IGBP1, ABT1, SLC71A2, WDR4, STAT5B, RHPN2, DNAJC5, COX17, HERPUD1,
ZFR, MTSS2, COL4A2, MCAT, ASAP3, CLPTM1L, PREX1, RPL27A, SNX4, SEC23IP, SHQ1, PPAN-P2RY11, TANC2, PKN3, RILPL1, RFT1, KRT15, RNF20, ATP6AP2, ZNF787, MED13, ORAI3, RILPL2, ZNF202, STK10,
PSPC1, LANCL1, TMA16, CEBPZOS, FSTL1, RPS27A, SPIN3, RMDN1, DIP2B, PDE4DIP, WDR12, PEX13, TLNRD1, DOCK7, UBR5, SMARCC1, NPRL2, HMGCS1, CHRNB1, U2SURP, CUL1, GGCT, PRR14L, CIAO3, SREK1,
TRIT1, YLPM1, SRSF1, NABP1, NMD3, PPM1J, AJUBA, RRM2B, RAB11FIP5, CCT5, MAP2K1, MAD1L1, PPP1R3F, CIAPIN1, PEX2, SLC25A12, B2M, SNX7, MOB1A, YARS2, E2F6, RBM25, CSTB, HNRNPLL, TRIO,
LAMP2, UMAD1, SYT17, HTRA2, PYDC1, USP32, SLC4A2, NCOA6, FBXO31, SUCO, SDC3, ATP6V1G1, ZC3H14, STAG2, PRRT3, SLC9D1, MKRN2, VPS4B, IL11RA, KCNH8, MCM3, TBC1D7, CRLF3, COL13A1, ODF2,
TGFB2, LLGL1, HSP90AA1, DNAJC3, KHNYN, ADO, PARN, SLC15A4, PCLAF, ITGB5, CEP131, LRIG3, NUP54, ZNF394, PDF, ZNF688, SLC25A15, HPS1, ZSCAN32, PCNX4, KLK6, SLC39A4, SKA3, CHTOP, TMEM79,
PUM3, MACF1, VRK2, FBXO7, OAS3, JPT2, INSIG1, TCF7L2, CDH2, TMED10, TOP1, CFL2, HOXC11, PCYOX1, KMT2E, SMARCD3, PMEPA1, AZIN2, TADA2B, NLRP2B, PLEKHA8, MFSD12, AMMECR1L, RAPH1, ZNF697,
CCDC152, SLC19A1, DCAF15, MAGED1, PCBP1, TTC5, CLCN3, ARHGAP23, TMEM87A, COG7, C12orf76, KLHL7, SLC35A5, SRSF7, CHMP7, ACADVL, PABPC4, AACS, HMOX1, KIF5B, MTMR11, ALDH1L1, INAFM2, HOXB3, GPM6A,
NSUN4, PDCD2, MED14, PURB, PSAT1, SUDS3, PHETA1, NUAK1, WLS, MMD, ARL4A, UBR7, CCNC, SLC6A6, MTG2, THEM4, DCUN1D1, ARID1B, MGAT5B, SRBD1, KLHL29, MFN2, HRNR, ZBTB44, GPT2,
TMEM9B, ELOVL6, IPO8, PKP3, SSU72, TRIM26, MRFAP1, MAX, PITPNA, REXO2, BRK1, KHDC1, STOM, TBL1XR1, RBL1, STYXL1, EAF1, TGFBI, GNE, SELENOF, CCT4, GATAD1, IFT52, CLU, ZBTB22,
ATP2B4, TTC31, EEF1E1, ZNF211, SCAF8, B3GALNT2, EDA2R, CREG1, APOBEC3F, PIK3R4, GPR75-ASB3, RPL4, OXSM, ANKRD16, KIF1B, NANOS1, HSPA1A, HHAT, GDE1, RIN3, WDR11, DCPS, DTL, PLEKHM1, PEBP1,
SEPTIN10, PSMD9, PDE7A, HSCB, EIF3M, ORC5, DUSP7, PDIA6, ARHGEF17, FBXW11, SLC2A8, SHISA4, COX10, SUGP1, SRP14, ARID5B, RTCA, IPO11, DDX24, ST20-MTHFS, CENPE, CCDC43, SESN1, ABCC4, SLC25A23,
SPIRE2, TRIM33, LDHD, PPP1R14C, PCYT1A, SIRT6, LGALS3BP, RPS17, UBIAD1, GPBP1, GPN1, SDK1, OSGIN1, ARRDC3, KTI12, HSPA9, DDR1, AHNAK, RMP64, MYORG, DDX56, ZFP62, KIF2C, HLA-B, UFM1,
CSRP2, ZFYVE21, RHOT1, XYLB, HNMT, SSBP2, ABRAXAS1, ANXA4, TMEM230, GPC2, COMMD3, DIP2A, HLA-A, UPF2, HYLS1, KCTD17, ACAP2, HACD3, PPFIBP2, ARPP19, PBDC1, CALU, ZNF207, RAB22A, RPL34,
PITRM1, MUC12, PRR5L, ERAL1, LRRC1, MAGEA3, POM121, STAU2, DDB1, PLXND1, RYK, MRPS6, PROCR, PRPSAP2, SMAP1, EID1, SOS1, UBXN4, GNG4, RINT1, AP4E1, DYRK3, TELO2, CLIP3, AAR2,
RARA, MYOM2, FRMD5, METTL14, DNAJC8, CMAS, PYGL, PPM1B, MLLT1, NR1D2, PCLO, PANX2, MRPL42, BKGD, OCIAD1, LCMT1, ZNHIT6, FUNDC2, DGAT2, ADAMTS12, ELP2, ZNF250, SNTB2, SDCBP, RPL6,
CCDC34, RNF187, WDTC1, WFDC3, SPPL3, POLR1A, ALDH4A1, POLR2D, PTTG1IP, SMG1, TMEM177, STRN, CXADR, STAU1, RFTN1, TXNL4B, SETMAR, COQ4, SLC48A1, DCAF12, HR, TMED9, ENTPD7, CREB3L1, DHX35,
GSE1, TCAIM, DYNC1LI2, CCDC28B, TM9SF2, INO80, TAF11, CSNK1G1, ZNF695, CLN8, COG8, URI1, RPGRIP1L, AREL1, ZNF875, MSL3, PTPRN2, VSIG2, MYO18A, EFNB1, WDR36, TMEM165, CDK4, FDXACB1, RAD51,
ZC3H12A, SOWAHC, CA12, HMGB3, PRKAB2, KIAA0232, RIMS4, CEP250, DCK, NEIL1, GLYAT, CLNS1A, VGLL2, TUSC3, SDHAF3, ZNF283, NDUFS1, RHOF, HUS1, NAA15, OSBPL6, NUDT15, SUN3, DAND5, PSMD12,
EIF1, ACIN1, EWSR1, DEPP1, INPP5D, CASP2, INTS10, RPS29, MEMO1, CLIP1, ST13, PLEKHG4, MEN1, NSMAF, PARD3, DHX29, MPLKIP, PNPO, NUCB2, TM9SF4, AP1S2, MICOS10, MRPL19, HAUS2, WFS1,
EMP1, TRIM6-TRIM34, TCEA1, C19orf12, CCNL1, TMEM128, CMTM3, KNSTRN, PTRH2, TSEN2, NSG1, TDP2, HIPK1, TYW3, TMEM43, TTLL1, GTF2H4, ZNF639, MORC2, ABCB7, MOCS3, RAD17, RIOX1, TRIAP1, CAMSAP1,
SMIM3, MTERF4, RANBP2, POLR2B, RBFOX3, ATG2A, SLC71A1, CFDP1, CLCN6, ZRANB1, NCOA1, DGKA, FOXJ3, STT3B, AHCY, SLC25A28, MALT1, TIMM13, BPNT1, ROCK1, HSPA14, TRRAP, XRCC3, SOS2, EMID1,
USO1, MNAT1, CLDND1, PPP1R8, AP3S2, CENPC, MPHOSPH6, RERE, RNGTT, YTHDF2, INHBA, ARL5B, PRPF3, ARL3, RNASE3, TMEM243, CCNK, LYPLA2, MLPH, SUV39H2, MSLN, MTFMT, ERC2, TMEM51, ZNF326,
SETD9, APH1B, HSP90AB1, LYSMD3, HOXA9, CNIH1, ELF4, ERLIN2, FYCO1, CCBE1, NRDE2, ETNK2, MFSD2A, MBOAT2, PDGFRB, GLRX5, USP39, SLC25A5, LSM2, PRIM1, CDC42BPA, PCNT, CDC42EP1, CUL3, TMEM231,
UTP14A, GSG1, KRABD4, LRIF1, MAPK11, LIME1, JUP, AGPAT5, BORCS7, MAP2K5, ZDHHC13, KATNAL1, SPANXB1, BID, CNOT1, TCHP, WDHD1, TCEAL8, DPH5, FAF2, NEO1, C6orf47, ATP2A2, CNNM2, CD2AP,
CDK11B, IFT38, NUB1, VDAC3, LCN2, YWHAG, HPS5, VPS37D, NAMPT, DYNLT3, USP33, LRPAP1, TOMM7, RPS28, HMGN1, FPGS, HSPA1B, GNA13, HYAL3, CHMP2B, RNF185, PRPF38B, RBM17, SLF2, POLDIP2,
CPA5, ATP5F1E, HS6ST1, POLR3GL, CXXC1, STK4, NLRP4, RIOK1, UBE2E3, RPS13, PPM1N, MAPK8IP1, TMEM237, ZCCHC17, HSH2D, PCNX1, CEP164, LRRC49, ELP4, KLF10, DOHH, PLPP1, DLC1, FAM32A, CENPL,
TSPAN3, GGPS1, RPL39, PPM1D, POLE2, CCNDBP1, SDHAF4, TXNDC12, KCNAB2, CADM1, VCP, AP5M1, PCF11, ANKS1A, RAB2A, PODXL, SEMA3E, TUBGCP4, AVL9, SMAD5, GRPEL1, MRFAP1L1, WASHC2A, ARHGEF2, ADAMTSL5,
HDHD5, XPOT, ERCC8, RABL3, LPAR4, C5orf46, ZNF281, ADORA2A, NXPE3, MZT1, RALGAPB, TBCC, CDC50A, TRAPPC2, ST6GALNAC5, ACBD5, RPL32, TPM1, KIF20B, JRK, CNN3, UBXN11, ADD3, RPL23, RAB6A,
FLT3LG, SND1, CTSV, TAF13, SMARCA4, DYRK2, ZKSCAN2, HTR1D, PAFAH1B1, SLK, FANCL, MFHAS1, STYX, ATAD2, CAPN5, ATG5, RIBC1, POLH, EYA3, KIFAP3, GTF2H3, DRAM1, MCCC1, CARD8, DYRK1A,
CAV1, PHGDH, S100A4, PCNP, TAX1BP3, LRRC4C, PRPF39, PAFAH2, RPL26, SLC7A5, EHBP1, NSF, RBM4B, GSKIP, HTATSF1, STK36, HADH, AURKA, USP7, LPGAT1, RIC1, AXIN2, SMARCA2, BZW2, PTS,
NOC3L, ARHGEF18, VPS52, AKAP11, FUT8, PSTPIP2, DHTKD1, USP54, ZNF320, ZMPSTE24, CRY2, ANKZF1, NUP62, ENTPD5, HBP1, MRPS27, BBS2, ACER3, UIMC1, THUMPD1, C9orf85, SUPT5H, VAMP7, SRPK1, NFKBID,
DAB2, PRPF31, RPL5, SF3B2, ARHGEF10, WDR70, NBPF1, SPAG9, TSLIG3B, COQ10A, C8orf58, TRNAU1AP, MSN, NKX2-5, SMARCB1, PRKCSH, EFHD2, EIF4H, SLTM, TP53BP2, SMG7, STMN1, STRA6, NOTCH2NLB, WDR89,
VPS11, RHOU, DUSP9, CHD6, PEX3, LAMC1, TMEM14B, C19orf47, TIMM8B, NPIPA2, IFFO2, CLTCL1, GRAMD4, BUB3, VPS39, SNRPA1, FASTKD1, DCP2, MRPL37, PTPMT1, RBFA, VPS13A, HIP1R, PSMA4, ZNF613,
ARTN, ATP5PF, CALB2, ENG, MAGEA11, TTC14, ADNP2, ERI1, MYLK, CNOT10, MNT, FASTKD5, TMEM131L, TSR2, PPFIBP1, SERPINH1, TRIM4, DPP3, EPHB4, TNFAIP1, GOSR1, CCDC134, MCRIP2, MRPL17, NFATC2,
SETX, TIAL1, SLC30A6, DERL2, ATP8B3, RELB, ST7L, EXO5, G0S2, RAVER2, C5orf22, POLR1B, CRELD1, ZNF33A, MOCS1, NFATC3, NANP, SDAD1, ARHGAP12, DUSP12, WDR73, ATRX, SOCS4, MAN1A1, CCSAP,
SDE2, PALLD, CHCHD1, FZD7, CARD16, NUDT17, RAP1GAP2, DPY19L3, PHLDA2, DUSP11, IFNAR1, CCDC106, RAVER1, SOCS3, SLIRP, CCNYL1, ACBD7, EPS15, IQGAP3, NTM, PDCD4, MRPS5, MTO1, AK8, CLPX,
ESYT1, PEX16, HSD17B8, ATXN7L3B, RPF1, PDSS1, PMVK, DHFR2, MAD2L1, ZWILCH, C1orf216, CCNQ, PPP3CA, YIPF6, ZNF26, NUP50, NUDT3, PTPN3, ARHGAP11A, TBCCD1, TBK1, ITPK1, ARFGAP3, MAP3K2, RPS4X,
ASB8, CHRNA4, ATAD3A, SEC22A, EIF3A, CWC25, CCDC57, SPAG4, GCC1, BAMBI, TAB2, MTMR2, SH3BP5, GANAB, IGSF9, EVI5, THAP12, ALPP, BICD1, MMP16, MED20, ARID1A, SUCLA2, CHML, PRKD2,
TMEM115, PCED1A, CNNM4, MSX2, MSRA, RAN, DHODH, MND1, CTNS, PDPK1, PTPN11, FKBP3, CYLD, GPX8, NARS2, PPP1R2, ZNF513, TBC1D31, S100A10, TMEM98, KCNMB4, PPM1G, AUNIP, GABRA5, ASH2L,
PPME1, GNPDA2, TACR1, PAOX, ZNF77, ZHX1, SYTL3, USP6NL, TMX2, PPP2R1A, ANXA7, MEAF6, ABCC1, ZNF414, PRKAG1, RETREG2, FAH, ZC3H10, CRACR2A, TENT4A, AMBRA1, DENND6A, DTWD1, ABCD3, MORF4L2,
GDNF, ZNF687, PRRC2C, MTRF1L, STIL, TRIM24, BIRC6, AK6, POLR3K, FAM43A, FANCC, FN3KRP, WDR27, ACTN1, RTN1, ATXN10, EFR3A, THAP3, CTF1, SP140L, TRIM38, SYNC, BHLHE40, CABLES2, AGO1,
POLR2K, FZD6, DEGS1, DNM1, WWC1, BEST1, SGTA, CXXC5, PPFIA1, MATR3, PIGM, TFDP2, HDAC1, ETAA1, ZNF248, AGGF1, VKORC1, DYNC1H1, SEC63, SEPTIN6, KANSL3, CDK9, DNAJC30, GTSF1, NKAPD1,
TBC1D12, MYT1, TTC23, ATG7, ADPRM, JADE1, MED26, HSD17B14, INTS8, ARMC10, ASXL2, ZNF738, ASCC1, AVEN, TRIM7, UBA6, GTF3C4, BLOC1S5, GPHRA, ADRA1B, TMEM25, SIK2, SSH2, SRSF3, PAF1,
TMEM268, SUSD6, CNOT8, DAGLB, TWIST2, WRNIP1, ANKH, DNAJC27, TMEM176A, GRWD1, ANO2, SMARCC2, PHF10, RNF2, RAB20, NES, PAPOLA, MYL5, BCL2L2, GLB1L, SEPTIN8, ZNF638, FOXP1, PCMT1, ZRANB2,
CMSS1, TARS2, TMEM218, ZNF839, ATPAF1, TXNRD3, ATP1A4, IDS, KRTAP2-3, INTS4, PICK1, TSC1, SQLE, TMEM87B, EXOC4, DNPEP, CLSTN1, SFTPA2, TSLIG2, NDUFAF6, CHD4, MDC1, ASH1L, UBL3, NDUFB5,
MYOF, RFX4, BCL9, C9orf72, NDUFA10, DUSP22, SLCO4A1, ZNF518A, ZC3H11A, PRKCD, CYB5A, FAIM, ABHD13, RPL23A, ZNF302, USP40, DDX20, APOLD1, SPC24, ERAP1, ATRIP, GON4L, AKAP12, SIRAL1, GART,
CDCA7, DYNLL1, DNASE1L2, MTPAP, TTPAL, PSMD10, DTD2, CAMKMT, BRI3BP, HPRT1, STAC, KLHL2

Set: BE-27-RQ61_10uM
Dose=10uM (Novartis)
